Organism: Homo sapiens
Source: Harmonizome dataset CMAP Signatures of Differentially Expressed Genes for Small Molecules
Set type: small molecule perturbation
Association: gene-small molecule associations by differential expression of gene following small molecule perturbation
Measurement: gene expression by microarray

Increased expression (100):
- BICD1 (BICD cargo adaptor 1)
- ATF7IP2 (activating transcription factor 7 interacting protein 2)
- PSPH (phosphoserine phosphatase)
- CWC25 (CWC25 spliceosome associated protein)
- TRMT61A (tRNA methyltransferase 61A)
- ZNF174 (zinc finger protein 174)
- GGA1 (golgi associated, gamma adaptin ear containing, ARF binding protein 1)
- POLH (DNA polymerase eta)
- PRODH (proline dehydrogenase 1)
- PRMT7 (protein arginine methyltransferase 7)
- HTATSF1 (HIV-1 Tat specific factor 1)
- CYP1A1 (cytochrome P450 family 1 subfamily A member 1)
- PLEKHM1 (pleckstrin homology and RUN domain containing M1)
- FAXDC2 (fatty acid hydroxylase domain containing 2)
- ARHGEF7 (Rho guanine nucleotide exchange factor 7)
- RIN1 (Ras and Rab interactor 1)
- ANKRD12 (ankyrin repeat domain 12)
- SOD2 (superoxide dismutase 2)
- OGFR (opioid growth factor receptor)
- ASB9 (ankyrin repeat and SOCS box containing 9)
- LHX1 (LIM homeobox 1)
- PPP1R3D (protein phosphatase 1 regulatory subunit 3D)
- CERK (ceramide kinase)
- BCR (BCR activator of RhoGEF and GTPase)
- NOTCH2 (notch receptor 2)
- MR1 (major histocompatibility complex, class I-related)
- CUL9 (cullin 9)
- PEMT (phosphatidylethanolamine N-methyltransferase)
- GTF2F1 (general transcription factor IIF subunit 1)
- ATP9B (ATPase phospholipid transporting 9B)
- PLCH1 (phospholipase C eta 1)
- RPL13 (ribosomal protein L13)
- GLS2 (glutaminase 2)
- NSD3 (nuclear receptor binding SET domain protein 3)
- BCL11B (BCL11 transcription factor B)
- C2orf68 (chromosome 2 open reading frame 68)
- ZBTB38 (zinc finger and BTB domain containing 38)
- PRPF6 (pre-mRNA processing factor 6)
- TTC12 (tetratricopeptide repeat domain 12)
- DELE1 (DAP3 binding cell death enhancer 1)
- ATP6V0E1 (ATPase H+ transporting V0 subunit e1)
- DLX4 (distal-less homeobox 4)
- SERBP1 (SERPINE1 mRNA binding protein 1)
- CACNG4 (calcium voltage-gated channel auxiliary subunit gamma 4)
- NFKBIB (NFKB inhibitor beta)
- SPG21 (SPG21 abhydrolase domain containing, maspardin)
- CREM (cAMP responsive element modulator)
- RND2 (Rho family GTPase 2)
- SYBU (syntabulin)
- NLK (nemo like kinase)
- MT1G (metallothionein 1G)
- BICRA (BRD4 interacting chromatin remodeling complex associated protein)
- ZNF292 (zinc finger protein 292)
- SMIM8 (small integral membrane protein 8)
- PTP4A3 (protein tyrosine phosphatase 4A3)
- RPS28 (ribosomal protein S28)
- RREB1 (ras responsive element binding protein 1)
- MERTK (MER proto-oncogene, tyrosine kinase)
- HSPA2 (heat shock protein family A (Hsp70) member 2)
- RAPGEFL1 (Rap guanine nucleotide exchange factor like 1)
- KAT2A (lysine acetyltransferase 2A)
- PASK (PAS domain containing serine/threonine kinase)
- PPP2R3A (protein phosphatase 2 regulatory subunit B''alpha)
- GAN (gigaxonin)
- SSR3 (signal sequence receptor subunit 3)
- GPR37 (G protein-coupled receptor 37)
- TP53I11 (tumor protein p53 inducible protein 11)
- PYCR3 (pyrroline-5-carboxylate reductase 3)
- METTL25B (methyltransferase like 25B)
- NDRG2 (NDRG family member 2)
- ZFPL1 (zinc finger protein like 1)
- SIRT3 (sirtuin 3)
- INPP5K (inositol polyphosphate-5-phosphatase K)
- GOSR2 (golgi SNAP receptor complex member 2)
- SIRT6 (sirtuin 6)
- MYOF (myoferlin)
- ZNF253 (zinc finger protein 253)
- NR3C1 (nuclear receptor subfamily 3 group C member 1)
- RIPOR1 (RHO family interacting cell polarization regulator 1)
- SH3BP2 (SH3 domain binding protein 2)
- TRAIP (TRAF interacting protein)
- ZNF518A (zinc finger protein 518A)
- MARK4 (microtubule affinity regulating kinase 4)
- ZNF473 (zinc finger protein 473)
- OR7E156P (olfactory receptor family 7 subfamily E member 156 pseudogene)
- CYLD (CYLD lysine 63 deubiquitinase)
- RUFY3 (RUN and FYVE domain containing 3)
- TRAK2 (trafficking kinesin protein 2)
- LIN7A (lin-7 cell polarity scaffold A)
- PRKCA (protein kinase C alpha)
- TUBGCP4 (tubulin gamma complex component 4)
- PPFIBP1 (PPFIB scaffold protein 1)
- TRAF6 (TNF receptor associated factor 6)
- HINFP (histone H4 transcription factor)
- MAP7D3 (MAP7 domain containing 3)
- SNAPC3 (small nuclear RNA activating complex polypeptide 3)
- CYP2J2 (cytochrome P450 family 2 subfamily J member 2)
- FBXO31 (F-box protein 31)
- TRA2A (transformer 2 alpha homolog)
- TAF9B (TATA-box binding protein associated factor 9b)

Decreased expression (96):
TMEM62 MMP9 BIK KDM7A ALOX12P2 DDX54 RASGRP1 IER5 DEPTOR RASAL1 TIMM10B MICALL2 ELMO3 LMBR1L A4GALT ABHD14A RGS17 CDK3 IGFBP6 IFI35 TRAPPC14 PTPRE SEZ6L2 PLA2G3 TAP1
IL15RA STRA6 HDAC7 SEMA4A SOX12 SMPDL3B TPRA1 SLC41A3 SRBD1 QSER1 DFFB POMT2 NAV2 DUSP5 THNSL2 EGR3 TICAM1 NECTIN3 ZNF573 CALHM2 TMPRSS3 BFSP1 RFTN1 H2AC14 PLCXD1
WLS SLC8B1 FOSL1 LRRC61 SLC35C1 LZTS3 IKZF5 WDR76 CEMIP2 MKLN1 HOXC8 SLC39A7 MMD PLCB3 THOC6 MMP3 CWF19L1 UBQLN4 ST3GAL5 ZNF816 ARHGEF16 PUM3 SOWAHC TTLL1 AP1G2
KCNF1 SLC25A28 LYRM9 VAV1 PCDHA6 LLPH PARP12 KMT5A SYT17 DUSP4 STX1A CCT6B BAK1 FAAP24 IL4R MAP3K14 PFKFB3 GNA12 SLC35H1 PNPLA6 MOSPD3

Set: 0198306-0000-7099
